CPC001 HCC515 24H-fit-10.0
Homo sapiens, Enrichr library LINCS L1000 Chem Pert

Set type: genes differentially expressed after treatment with a drug or compound
Resource: https://clue.io/

Up-regulated or higher (131):
ABHD5 ABL1 AK2 AKR1C2 ALDOA AMT AMZ2 ANKRD12 APMAP APOBEC3A ARF6 ARHGAP28 B3GALT2 BATF BHLHE40 BICD2 BIRC2 BLTP1 BNC2 C2orf68 C5 CA12 CACNA1D CACYBP CAD
CAPN9 CASQ2 CBFA2T2 CBX3 CCDC144A CCL25 CD44 CD81 CDC14B CDC20 CDC40 CDH3 CDK2 CDK4 CDS2 CEP68 CEP76 CFAP45 CGA CHPT1 CHRDL1 CHRM5 CHRNA2 CHRND CIZ1
CLCN7 CLCNKB CLEC1B CLN5 CLPX CLTA CLU COL1A1 CPD CR2 CRISP1 CTSE CXCL10 CXCL11 CYP1A2 DBI DDX4 DECR2 DEFB1 DIPK2B DLGAP1 DLGAP4 DNAJC9 DNMT3L DSG2
DSP EDA EI24 ELP4 ENPP1 ENSA EP400 EPPK1 EPRS1 ETS2 FAIM FAM53C FBXO24 FRS2 GHR GMNN GNB5 GNG5 GPR12 HAVCR1 HBS1L HDGFL3 HK2 HLA-DRA HOMER2
HTR5A HUS1 IGHM IKBKB IL6ST ITGA4 KAT7 KCNF1 KDM4A KHDRBS3 LGALS8 MIA2 NAXD NOTCH1 OTOF PLS1 PMM2 PNLIPRP2 POLD4 PRY PTK2B SMC1A SPP1 STK10 TAPBPL
TAX1BP1 TBC1D1 TMEM230 XK ZNF783 ZNHIT2

Down-regulated or lower (46):
NR4A2, ABCA5, DDX31, BCKDK, BCL7A, ANXA11, GARRE1, BABAM2, BCL10, REX1BD, ADCK2, CRB1, IPO9, ATF4, DDX47, CDC6, CALU, NOP14-AS1, CACNA1I, C6orf62, UBE2J1, APRT, OGT, TIPARP, LINC00574,
ZSCAN2, CCNF, SEC22B, EPS15, AVEN, HBB, CIB2, IFNGR1, NRP1, ZNF862, ARHGEF6, IL1B, H2AC11, COX7C, OLFML2B, DNAAF2, EGFR, CREBBP, ZSCAN18, JMJD6, ADD3
